Set: IRAK4 IRAK4 KINASE DEFICIENT MUTANT MOUSE GSE9037 SAMPLE 1131
Species: Mus musculus
Database: KEA3, kinase perturbations GEO library
Content: genes that change after a single kinase is perturbed (GEO study)

Genes (426):
1700123O20Rik Hapstr1 Nbdy 3110073H01Rik 3930401B19Rik Shtn1 A130040M12Rik Morf4l1-ps1 Abcg1 Abracl Acbd5 Ackr4 Acod1 Acsl4 Acta2 Actr3 Adam10 Adam23 Adgrl2 Aggf1 AI503316 AI607873 Slfnlnc Akap12 Akr1b1
Ampd3 Antxr1 Anxa4 Ap3s1 Arl8b Atf1 Atf4 Atf5 Atp2b1 Atp5f1b Atp5mk Atp6v0c Atp7a Pds5a B230337E12Rik B4galt6 B4galt7 Bach1 BC005537 BC028454 BC031181 Bcl6 Bgn Brk1 Bsdc1
Btg1 C1d C1rb C3 Caap1 Cadm1 Cald1 Calm1 Capza1 Casp1 Casp8ap2 Cat Cav1 Cbx3 Ccl5 Ccn2 Cd200r4 Cd274 Cd36 Cdh11 Cdkn1b Cep170 Cep20 Cers2 Cers6
Cfl2 Cflar Cggbp1 Chsy1 Ciao2a Clec4n Cmtm6 Cnbp Cndp2 Cnn2 Cnn3 Cog3 Col1a1 Colec12 Commd3 Coq8a Cox5a Cpe Cpeb2 Cpeb4 Cpne1 Cpt1a Csnk1a1 Cstf2t Ctbp1
Cxcr4 Cyb5a Cycs Cyp1b1 Cyp20a1 D030056L22Rik D10Ertd709e Uprt Dazap2 Ddx17 Ddx21 Ddx3y Ddx5 Degs1 Dennd4a Dhcr7 Dhx15 Dmxl2 Dnajb9 Dnmt1 Dpy19l1 Dram2 Dse Dstn Dtx3l
Dusp22 Dync1i2 E430010N07Rik Eea1 Eef1b2 Efhd2 Eif1a Eif2s3y Eif3f Eif4a1 Eif4a2 Eif4g2 Eif5a Ell2 Emp1 Eno2 Ensa Ergic2 Errfi1 Esyt2 Exoc5 Fam120aos Fam76b Fat1 Fbxo11
Fbxo22 Flcn Fli1 Flvcr1 Fnip1 Fnip2 Frrs1 Fscn1 Fst Fubp3 Fyb1 G6pdx Gcnt1 Ggh Gja1 H3f5 Gm13363 Gm13430 Gm14434 GM19420 Gm19579 GM20309 GM3601 Gm4076 Gm5643
Gm6402 Gm8203 Gnai3 Gns Golga7 Gpc1 Grem1 Grsf1 Gstm1 Gstm2 Gsto1 Gyg1 H1f2 H2ac25 H2az1 H2bc4 Hadh Heca Herpud2 Hivep1 Hmox1 Hnrnpa2b1 Hnrnpa3 Hnrnph1 Hnrnph2
Hnrnpk Hnrnpr Hsp90aa1 Id2 Idh1 Ifi202b Ifrd1 Ikbip Il2rg Insig1 Isg20l2 Itpripl2 Jdp2 Katnbl1 Klf10 Klf6 Klhl2 Kpnb1 Krr1 Lamp2 Lamtor3 Lamtor5 Larp4 Lcn2 LHFP
Limd1 LOC100048552 LOC100504952 LOC100505062 Lox Lratd2 Lrrc40 Lrrc58 Lsm14a Lsm14b Ltbp2 Ly75 Lyrm4 Malat1 Man1c1 Mansc1 Map3k1 Map3k12 Marcks Mat2a Mcl1 Mettl9 Mex3c Mff Mfge8
Mfsd1 Mgst1 Morf4l2 Mrc1 Mrpl11 Ms4a6d Ms4a7 Msrb3 Mt2 Mtmr6 Mtpn Myl12a Mylk Mzt1 Naa50 Nars1 Nceh1 Ndufa12 Ndufb6 Neat1 Nek7 Nfe2l1 Nlrc5 Nono Nrp1
Nudcd2 Oaz1 Osbpl8 Paics Palld Pan3 Pcnp Pdcl Pdgfa Pdk4 Pf4 Pfn2 Pgd Pgrmc1 Phldb2 Pkd2 Pkm Plcb3 Pls3 Pnisr Pnrc2 Polr3gl Ppip5k2 Ppp1cb Ppp2r1a
Prdx1 Prkar2b Prl2c2 Psap Psma5 Psmb7 Psmc4 Ptges3 Ptgr1 Ptgs2 Ptp4a2 Ptpn12 Ptprc Qki Rab6a Ralb Ran Rap1b Rasgef1b Rbbp7 Rbm3 Rbms1 Rdx Rere Retreg1
Rgs19 Rheb Rhoc Rhoq Zfp26 Rpl22l1 Rpl39 Rps27a Rrn3 Rrs1 Saa3 Scd2 Scpep1 Sdc4 Sdhd Secisbp2l Senp3 Septin7 Serpine2 Sf3b1 Sfxn3 Sh3bgrl Slc25a24 Slc25a46 Slc36a4
Slc38a6 Slc39a1 Slc7a1 Smg7 Smndc1 Snx10 Snx17 Soat1 Sos2 Sparc Sqstm1 Srp14 Srsf5 Ssr3 STXBP3A Sumf1 Taldo1 Tbc1d9 Tgfbi Thbd Thbs1 Tm9sf2 Tma7 Tmbim1 Tmed10
Tmem123 Tmem176b Tmem230 Tmem87a Tmub2 Tmx3 Tnpo1 Tomm20 Tpi1 Tpm2 Tpm4 Trappc8 Trp53inp1 Tsc22d2 Tstd2 Twf2 Txn1 Txnip Uba2 Ubald2 Ubc Ube2w Ugdh Ugt1a10 Uqcrb
Vapa Vasp Vat1 Vbp1 Vcl Vdac3 Vgll3 Vkorc1l1 Vps35 Wsb1 Wtap Xist Xpnpep1 Yaf2 Yipf4 Ythdc1 Ythdf3 Ywhaq Ywhaz Zbtb11 Zbtb18 Zfp263 Zfp317 Zfp518a Zfp422
Zranb2
